A549 AG-490 10NM 24H
Homo sapiens, Enrichr library Sciplex Drug Perturbation Signatures 2025

Set type: genes differentially expressed after treatment with a drug or compound
Resource: https://jaspar.elixir.no/

Up-regulated or higher (500):
TRIML2, ZC3H3, NOL10, PICALM, SHANK2, HSPBP1, CLTA, COX7B, BICD1, PPP1R12B, HUWE1, PRNP, CEP128, HDLBP, LLGL2, PHGDH, CTSD, POLR1A, ZSWIM6, CD24, CUEDC1, KIF20B, BSG, SEPTIN9, KRT19,
UBE2T, AP1S3, DNAJC2, TANGO6, STAT6, C1RL, FLNB, S100A10, H3-3B, ABCF2, NEBL, RPL4, SEMA3C, DDX10, FTH1, ABCB8, PSMC3, TAGLN2, MSN, EREG, R3HCC1L, CAPNS1, EIF1, UVRAG, FLII,
KPNB1, IGF2BP1, DST, TPR, ATP2B1, ZDHHC5, PKM, GULP1, GABRB3, NPTN, GTF3C1, ITGB1, FTL, EIF3M, SET, HECW1, LUC7L3, TUBD1, GNAS, KIF2A, NDUFAF2, HGD, SCD, VEZF1, TUBB,
GLI2, MPG, SYT1, NUCB1, ZMYND8, SOAT1, RRM2, RNF103-CHMP3, BTRC, GXYLT1, NSD2, PPP1R9A, SGTB, TXNDC15, HDAC4, PFN1, PSMB5, DIS3L, KTN1, TMSB10, ANXA1, LRCH3, NAA25, YWHAG, ANKS1B,
SNX27, ANO10, RPL23, TBL1X, PSMD1, TBC1D5, GALNT15, DMXL2, UTP20, QSER1, ZFAND3, TMEM167A, TMPO, RFC2, SLC3A2, LONP2, COLGALT1, RUVBL2, PARK7, ANKRD13D, ERMP1, UEVLD, OSBP, FADS2, VGLL4,
TPI1, ANAPC11, APRT, AKR1C1, LIN9, SLC7A5, SUCLA2, ZBTB11, CD151, KDELR1, TEAD1, SSRP1, METTL8, GMPS, XPO1, HMMR, RIPK2, SLC35B1, RALGAPA2, UBE3C, ZNF217, SRRM2, MEGF9, MBD4, COPA,
EPHX1, ACTN4, AHCTF1, TAX1BP1, MYADM, ASPM, RPL8, ICE1, TAF2, MINPP1, PRKAR1B, SSR2, PARG, ZNF638, SCAF8, CCDC6, ZNF609, AFG2A, NRCAM, GPX2, AKR1C2, LDHB, LCLAT1, VPS13B, LAPTM4B,
NPM1, PALS1, ENO1, EP300, KIF18A, CA12, SFXN5, RPL12, SFT2D2, CELSR1, ASF1B, OXNAD1, PDIA6, ALDH3A1, VPS72, WASF2, AREG, GOLGB1, TMEM9, ARPP19, PIGN, COX8A, SMG1, AKR1C3, MAVS,
ADNP, THOC2, MACF1, RAD21, MTIF2, GAPDH, FLOT1, CENPB, METTL5, PDS5A, NPAS2, PLCE1, UBB, HSP90AB1, CUL4B, SFTPA2, CTBP2, PSIP1, NR3C1, ACACA, TUBB4B, BICRAL, KYAT1, TUBA1B, CASTOR2,
LMNA, EBF1, NHERF1, PAFAH1B3, CKAP4, RBM15, GSK3B, MAP2K1, GFOD2, GLCE, MPP3, RBL1, IMPDH1, METAP1, VKORC1L1, GNPDA1, RHOA, TP53, DICER1, PGK1, TMEM43, MUSK, MAPK1, PCM1, BRIP1,
PPIB, KIAA0319L, ERLEC1, MYO5A, UBAC2, LAPTM4A, FANCD2, UBE4B, CDK12, CCNF, TOP2A, EXOC4, GSTP1, BAZ2B, PABPC1, KRT18, NHLRC2, BRD3, RSL1D1, AIFM2, PLEKHA5, PHTF2, BAZ1B, KAT6A, DSCAM,
CCT5, POTEF, METTL16, MTUS1, YWHAB, SEC63, ZNRF3, IGF2BP3, PTPN9, NRIP1, CCDC57, RASAL2, SNX13, PPP4R2, CERS6, SGO2, DPY19L1, NIN, HSPA4, MYEOV, SMIM44, CPSF2, FARS2, UBE2L3, CYBA,
DSTN, NRP1, CSDE1, EIF3H, PDE3A, PLS3, ARHGDIA, KDM4C, EPB41L4A, RPAP2, EIF4B, AKAP1, SLC4A4, RPS2, ACOX1, NAMPT, YIF1B, SUGP2, MTPN, SFPQ, UGDH, ZC3HAV1, SCARA5, NR6A1, TESC,
HACD3, DIAPH1, TMEM219, PDZD2, NAT8, USP9X, SLC2A1, PHKB, CARS1, GOLGA3, SNRPB, ALDH1A1, CEACAM6, PACSIN2, FASN, ECT2, AHI1, SH3KBP1, GCLM, ZMIZ1, TECPR1, CORO2A, CLEC16A, CDK5RAP2, TSC22D2,
MAML3, PROC, PPP2R1A, NIPSNAP1, TMEM135, SLTM, ZNF235, CENPF, HTATIP2, S100A4, SYAP1, ABCC2, HIF1A, PPP6R2, SLC6A6, H1-3, RAB34, LGR4, KHSRP, OAZ1, SRSF7, SRPK2, BICDL1, SKAP2, SLC45A4,
SUMF2, SLCO3A1, PRRC2C, CADM1, CPLX2, SRSF4, ARPC2, MAPKAP1, CCDC88A, ROCK2, DENND5B, RNF214, RPS23, DDX1, TXN2, CRYBG3, YIF1A, TANK, NCAPD2, RFX7, KRT8, ARHGAP11B, ACTG1, AP2S1, RLF,
MGST1, SEC31A, RAB10, NCOR2, SLC27A4, EEF2K, BTBD1, WAC, IQGAP1, MYH9, TOB1, DDX56, GTF2H3, USP21, DENND1A, MMAB, CMIP, EBNA1BP2, SPAG7, RPL39, PTMA, BRWD3, ITGA6, BAZ1A, AP2B1,
ERLIN2, DHX29, ACTN1, MYDGF, LIN28B, PLEKHA7, UTP14C, MKI67, PRMT3, LIMCH1, HSPH1, GPR135, SWAP70, HSP90AA1, HACD2, DHCR7, S100A6, PDS5B, TMCC1, ANP32A, VTI1A, IGFBP4, CORO1C, PERP, TXNL1,
TLN1, HADHA, PTPN11, ERC2, AAGAB, OSBPL10, UCHL1, CLU, SMYD3, RABGAP1L, SUCLG1, MTRFR, MARK2, ARRB1, EFTUD2, SNRNP70, RSPO3, SBF2, CCT3, KPNA6, TBC1D20, FAM222B, ALCAM, CALU, XPO4,
RREB1, SERPINE1, PSMA1, GCLC, FAM107B, TUBGCP2, UBL4A, RBM6, LRP8, MARCKSL1, AKR1B10, SAE1, PTPN4, KIF5B, GARRE1, SMC4, BAZ2A, BHLHE40, SRSF11, STOM, ZNF75A, KNL1, EP400, TPM3, PRR11

Down-regulated or lower (499):
SLC4A7, IGF1R, CPT1A, TNPO1, ATP8B1, TTC7A, TRAF3, EML4, SMAD2, CWF19L1, HEATR5B, BOD1L1, RAP1GAP2, HSDL2, TRIO, BICC1, SMC5, STAU2, GNB1, SH3D19, PCSK5, LRIF1, AOPEP, NEO1, MAP3K2,
UNC13B, CMTM8, RBM14-RBM4, NCOA2, TMEM131, PLEKHH2, ANKRD44, OPA3, RHOF, SNX8, ERC1, ZNF236, CALD1, NUDT5, ANXA4, NF1, TTC28, WDR44, TSG101, ZBTB20, PLP2, CNOT2, ZFHX3, DHTKD1, VPS35L,
RAP1B, RHOBTB1, SHTN1, FAF2, NFX1, PUM2, PTP4A2, GLIS3, SLC38A1, NLGN4Y, KIAA1958, JMJD1C, ETNK1, RPL38, TP53BP2, APP, NFAT5, EFNA5, NSMCE2, BRAF, PDE4D, TP63, ACER3, SREBF2, XIAP,
KANTR, TRPM7, UBTF, ATP2A2, GPATCH8, PSD3, DCAF7, FNDC3A, CREBBP, USP54, PHC3, RBM23, GOLPH3L, RUFY1, NEMF, KCNT2, LARP4B, TXNRD1, RAB11FIP3, INPP4B, VDAC1, NUMB, SNX14, VDAC2, AGTPBP1,
SLC35F5, ARID1B, ITSN1, PAFAH1B1, RUSC2, SLC16A4, TAF1, AK3, PIP5K1A, TSEN2, PMM2, R3HDM1, PLAUR, CRK, AHNAK2, PTCD3, RAD51B, LRRK1, VMP1, PLCB1, CCM2, CKAP5, MINK1, ATP1B3, FOXP1,
CDK17, PHF20, VPS54, IWS1, POLR3A, SINHCAF, EYA4, CDIN1, EIF3B, WRN, RAD18, AKAP10, KRT81, NFIA, UBXN2A, MAP3K20, MAPK1IP1L, CLMN, TRAPPC9, CNOT4, TTC17, ULK2, CLIP1, KDM6A, PER2,
HOMER2, ATG13, ABCC1, ATL2, EVA1C, ATP6AP2, LPP, SRBD1, PRDX1, TTC21B, NR1D2, CARNMT1, VPS8, TSC22D1, ARHGEF28, ERCC6L2, POLR2A, N4BP2L2, SCAI, PLEKHA6, POGZ, UBR4, USP48, CDKAL1, KMT5B,
AKT3, YEATS2, DCBLD2, CTSL, NBAS, ETFA, HIP1, MDM2, USP53, PTPRG, WIPF1, ATP9A, ZNF532, JADE1, GPRIN3, UNK, LRMDA, VPS13D, TBC1D8, RANBP17, COL4A5, UBE2H, SSH2, PAPPA, SCMH1,
CHD3, FAM120B, PRPF3, PRKCA, RPL28, FAM13B, RBPMS, IP6K2, WWOX, SMIM14, GPCPD1, MEIS3, TRPC4AP, EPB41L1, DHDDS, TBCK, ADCY6, TFPI, PITPNM2, TBC1D2B, CBFA2T2, TNRC6B, MELTF, GNS, SLMAP,
CHGB, SMAD3, FAF1, FUS, TMEM65, ASAP2, ZNF346, RPS19, TNFRSF10B, WDR33, CHD1L, EGLN1, PCDH9, IFT81, ARFGEF3, FOCAD, EMC3, NRG1, GALNT10, CPEB4, PSME3IP1, IL15, CLASP1, LPGAT1, EPS8,
TNRC6A, ACSL3, MYO1E, TRAP1, IGFBP3, PCNX1, TMSB4X, PLA2R1, CYP24A1, MRTFA, UBR2, CLIP4, VEZT, BCAT2, PCED1B, DTNB, RPN1, PAPSS2, IPO7, PTGR1, SMOX, SECISBP2, PLA2G4A, BMPR2, BCAS3,
RPL18, SLC25A13, SDCCAG8, ANAPC5, SEMA4B, PHLPP1, NFATC3, ARHGAP5, MFGE8, IMMP2L, SHLD1, USP3, CSNK2A2, RPL3, LGALS3BP, SMOC1, CACNA2D1, GMDS, RGS17, WWTR1, ANKRD17, MARCKS, PLCH1, BPTF, CNOT10,
CPPED1, SAP30BP, FOXK2, SLC35F3, GPBP1L1, NCOA3, VSIG10, ILF3, RRP7A, VRK1, SMG6, FGG, SERINC5, WDR20, HDAC8, RNF111, ELF3, ARF1, NCOA7, JPT1, RAB2A, PDE7A, PCCA, TBCA, NUDCD3,
PDE10A, MYO9A, LSM14A, RICTOR, C5, UBXN4, ERRFI1, HP1BP3, USP36, SUMF1, TRPC1, HIBADH, GNG12, PNISR, VPS13C, CSGALNACT1, ATOSA, BCAR3, GRAMD1B, PTPRK, TANC2, PGM2L1, DNAAF9, RNF19A, DCP1A,
CELF1, CTSB, PRKCSH, WWC2, MUC5B, KRIT1, PMEPA1, RAB28, GPRC5A, SNAP25, LIMD1, ITCH, EEF2, CNKSR3, MAP3K14, ABCC3, THSD7A, ARHGAP12, USP7, RNF220, RAPGEF2, CNTNAP3B, ZNF280D, CREBRF, PUM1,
CDK19, ATG7, KLHL22, ZHX2, SYNE1, TAF1B, MUC5AC, ARID2, PATJ, SPATS2, FANCI, BRWD1, PCNX2, VPS53, DYM, ABTB3, SETD5, RAB6A, TENT2, UBAP2, NEK9, RNF213, MARK3, DHX34, FBXL2,
PTPRF, EMC10, PM20D1, ATE1, CDS2, P4HB, ATM, CLNS1A, ST6GAL2, QRICH1, ITGA3, CDC123, ATXN10, CCDC138, CLASP2, KEAP1, AKAP13, RPL15, PCDHGA5, DENND4C, TAF15, PCBP2, SND1, LASP1, ASXL2,
ABHD12, RERE, FGB, ANK3, FNBP1, EIF2AK2, TACC2, RORA, GFPT1, MLPH, SPOP, CFAP44, NBEAL1, SLC39A11, RAB1A, XPR1, IL18, LTBR, PPP2R3C, MEGF8, ETV6, MAP3K3, PHACTR2, CNTN1, RABGAP1,
CAMK1D, FHIT, RHPN2, PHIP, CNNM2, MAP4K3, TLK1, AGPAT3, SLC22A3, TNS3, MRRF, ZNF791, EXT1, INTS8, FOSL1, CDC42SE2, CXCL5, FBXL20, EHBP1, MEF2A, VPS41, ZNF292, NT5C2, TKT, RPS12,
MED13L, CREM, GIT2, PAN3, RIN2, FN1, LTBP1, PDCD4, MYLK, AKAP9, TUBGCP5, GAPVD1, RNF34, PARD3, PCGF6, SSR4, GALM, FDPS, SIPA1L3, KDM3B, RPS11, CP, GLG1, MAP2K4
